CPC019 A375 6H-BRD-K26822808-10.0
Homo sapiens, Enrichr library LINCS L1000 Chem Pert

Set type: genes differentially expressed after treatment with a drug or compound
Resource: https://clue.io/

Up-regulated or higher (28):
NR0B1, IL16, DSP, LIMCH1, H2BC8, ELK4, NUDT21, MBD3, NRF1, GORASP2, ANKLE2, GRTP1, ESR1, NR0B2, CCR9, CENPS, ATP2B2, AHNAK, ADRA1A, KCND3, AVPR2, BAZ2A, CHD3, BHMT2, KPNA6,
FERMT2, ACBD3, PRPF18

Down-regulated or lower (24):
ADK AFF1 AKR1C1 CCL18 CEP164 DKK3 DNAJC16 FRZB GM2A IGSF3 KLHL26 NHLRC2 NPAS2 NPEPL1 NPRL2 OR10J1 PIGF PKLR PPP1R17 PRR16 REEP4 RPA1 RREB1 ZNF132
